# BRD-K44194970

Organism: Homo sapiens
Source: Harmonizome dataset LINCS L1000 CMAP Chemical Perturbation Consensus Signatures
Set type: small molecule perturbation
Association: gene-small molecule associations by differential expression of gene following small molecule perturbation
Measurement: gene expression by L1000 assay

Decreased expression (1):
- TUBB6 (tubulin beta 6 class V)
